Organism: Homo sapiens
Source: Enrichr library L1000 Kinase and GPCR Perturbations
Set type: genes differentially expressed after knockdown, knockout, mutation or overexpression of the named gene
Resource: https://clue.io/

Up-regulated or higher (300):
CEP41, IFNGR1, SMC3, RAP2B, ETFDH, CYP2U1, GNG10, KCNK13, ANP32CP, RNF185, PCDHGB6, OR3A2, HR44, RORB, CAPN9, HCRTR2, EPHB2, EPHA5, USP21, OAZ3, KATNIP, IFNA7, CCDC88C, PPOX, IFNA1,
NRIP2, AKT2, USP16, RNF32, CSNK2A2, EPB41L5, RNF17, DNM3, AKAP11, CHAC1, GPR50, TP53TG1, NAXD, SMAD5-AS1, DNAH3, CACNB2, PHKG2, ADNP2, DNAJB5, ZNF682, TAF6L, KLF12, SMG7, DIAPH2-AS1, TGM4,
CBX5, NPR2, RASAL2, TAPT1, DNAJB6, ACSL6, ZNF277, ACKR5, CRTC3, CYSLTR2, ERI2, TACR1, QRICH1, MAGI2, NHLH2, TEX28, AAMDC, CCKBR, ZFAND6, LOC400084, SNAPC4, IKBKB, MCF2, SPTB, TONSL,
ZNF287, GALNT3, PID1, TTLL5, SH3GLB1, ITGAM, THOC6, CTAG2, ZBTB22, TDRD12, AFAP1, MKNK1, OTOF, UFM1, GSN-AS1, PCDH1, GJB5, INHA, PRMT8, CAMSAP1, AIDA, DRD2, E2F2, HCG4B, ZNF302,
SMNDC1, ECI1, ZNF235, EPM2A, MCM3AP, MC5R, LOC100131825, ORC1, GTPBP2, ELL, IFT27, ZMYM1, DNAH9, DGKA, ADRB3, CTNNBIP1, MAGIX, CROCCP3, PLXNA2, ATP8B3, SIRT5, KIF13A, JHY, IFNGR2, BCHE,
TAS2R16, ZNF318, RBM17, NOS1, LINC01711, PBXIP1, LINC01963, ZNF345, NPIPB3, GNB1L, RGS3, ADAM5, KIF2A, FAIM, ECE1, OGN, ULK1, KIR3DL1, CD2BP2, CYP2E1, TRAPPC9, ZNF219, VEGFB, GALNT8, NOX3,
GNL1, PDE12, NR4A2, ZNF695, PEX11A, PRKACA, OR10H1, YPEL5, CRYBG2, MRPL2, IMP4, GPR137, RNASE1, MAPK8, HSPB3, FABP6, MYL10, EFCAB14, PRLR, PRDM9, MGC2889, ONECUT1, TPST2, FLJ11292, DVL3,
BBS9, POLR2K, ALOX5, POU4F3, PKLR, RHCE, NUSAP1, GPR45, WBP11, OLIG2, LDHB, FOXJ1, TEX13A, TMEM8B, NKX3-2, GTF3C4, PSKH1, CENPE, TBX1, CFAP46, PPP1R12B, PDE6B, CCNH, NOL3, P2RX2,
OR3A1, RRH, KCNQ1, SND1-IT1, RANBP3, CACNA1B, MGAT3, IFNA16, CPQ, DNAJC28, ZNF544, CHN1, PAX9, KRI1, CFAP45, SYCP1, FGF22, STX7, RAD51B, PCDHGA8, EPB41, TTK, FAM215A, SH2B1, ZNF205,
ZNF221, TBXT, CYP39A1, CPA2, CEP57, EIF3H, TCEAL2, ZPBP, CREB3, VN1R1, REG3A, CCZ1B, HOXA3, MAGEL2, BRD7P3, MARCHF2, ZNF549, SPRED2, ZC3H3, SCN2A, FLJ20712, GRIK1, LPCAT3, JAK3, GPR63,
DOP1B, IL9R, PLD1, ANKRD34C, ZNF768, C2CD2, MMP26, MAGEA4, CASK, LMOD1, TRIM15, POLQ, CHRND, AGL, EIF4G3, KIAA1654, SOX2, PYCR3, DCTN4, GLP1R, DOCK3, AMZ2, MAP2K6, MAP9, PNRC1,
NOTCH4, CCZ1, MAPK8IP3, OPLAH, CHPF, ZSCAN18, NPVF, COG7, FBXO24, CA11, NMBR, SLC66A3, CDH13, LOC100505870, PLA2G4A, RFPL3, RHBDL1, E4F1, CSNK1G1, PRRC2B, KIF25, SIK2, FAM149B1, ADAMTS6, DKFZP434C153

Down-regulated or lower (300):
A2M, AACS, ABCF3, ABI1, ACE, ACE2, ACTR6, ADAM10, AFF1, AFF4, AKAP17A, ALDH3B1, ALDH7A1, ALLC, ANKLE2, ANKZF1, ANXA7, AP5S1, APEX1, ARHGEF10, ARK2N, ASPA, ASTE1, ATF6B, ATG4B,
ATP6V0E2, ATP6V1G2, ATXN7L1, AURKAIP1, B3GAT3, BACE2, BAZ1A, BOP1, BRAP, BZW1, C1orf50, C3, CAD, CADM4, CAMK2G, CCDC51, CCT4, CCT5, CDK19, CDS2, CEBPB, CEMIP2, CENPA, CEP170, CFAP70,
CHMP7, CHORDC1, CHRNA6, CLCN6, CLK4, COASY, COIL, COX17, CPLANE1, CRK, CSK, CTSC, CTSD, CYP4F12, CYP4F2, DBP, DDX42, DHX34, DMRT1, DPH2, DPYSL2, DUSP12, EDF1, EFHD2, EHBP1,
EML3, ENOPH1, ENTPD2, EPHA2, ERCC1, ERP29, ESPN, ESRRB, FAAP100, FAM174C, FBXO41, FGF17, FOXJ3, FOXN2, GET1, GGT5, GIPC1, GPATCH8, GPKOW, GPR35, GPX1, GPX4, GRAMD4, GREB1L, GSS,
HADHA, HERC2P3, HNRNPK, HSD17B10, HSPA8, HYDIN, IER3, IGLV1-40, ING1, IP6K2, ITCH, ITSN2, JADE2, KAT7, KAZN, KDSR, KIF5B, KLC1, KRT18, KRT23, KRT8P12, LDLR, LEPROTL1, LOC145678, LPIN1,
MAB21L4, MAP2K5, MAP7D1, MBIP, MEAF6, MED31, MED8, MEGF9, MLST8, MLXIP, MNMIP1, MPC2, MPL, MPZL1, MRPS16, MT1H, MTERF4, MTF1, MTIF2, MTMR12, MTMR2, MTMR8, MVP, MYD88, MYO7A,
NADK, NF2, NIPA2, NKX2-8, NNMT, NOCT, NPC2, NPM3, NPTX2, NSUN5P2, NXPE3, OR10C1, OR1F2P, OR7E19P, PACS2, PADI1, PAFAH1B2, PANK2, PARG, PARP1, PCBP4, PHKA1, PHLPP2, PHOX2A, PLEKHO2,
POLR2L, POLR3F, POLRMT, POMT2, PPIF, PPM1G, PRAF2, PRDM16, PRKCD, PRKRIP1, PRKY, PRMT5, PRR11, PSMA7, PSMB5, PSMG1, PUS1, R3HCC1, RABGGTA, RALBP1, RANBP17, RARA, RBM25, RBM34, RBM7,
RBMS2, RCHY1, RCN2, RDH14, REST, RHOF, RIOK3, RITA1, RNF126P1, RNF8, RPL27A, RPL38, RPLP2, RPN1, RPS14P3, RRP8, RYBP, SAFB2, SCN5A, SCNN1G, SDC1, SDF2, SDF4, SDHB, SEC61A2,
SETD2, SFSWAP, SH2D3C, SHMT1, SHPK, SIDT2, SIGLEC1, SIRT3, SLC22A5, SLC25A15, SLC35F2, SLC35F6, SLC38A1, SLC38A12, SLC38A2, SLC67A2, SLC9D1, SLTM, SMG5, SMG6, SNAPC3, SOX15, SPHK2, SPN, SPON2,
SRPX, SRSF2, ST20, ST3GAL5, STAC, STK11, STK17A, STMN1, STUB1, SYMPK, TAGLN, TGFBI, TICAM1, TIE1, TIMP1, TIPIN, TLE3, TMEM238L, TMEM50A, TMEM94, TRIM9, TSG101, TSPAN3, TTI2, TUBA1A,
TUBA3D, TUBG2, TUFM, UBA1, UBA3, UBAP1, UGT2B28, UIMC1, UNKL, UQCRC1, UQCRH, URB2, URM1, VAMP5, WAPL, WDCP, YES1, ZCCHC24, ZDHHC24, ZNF142, ZNF202, ZNF276, ZPR1, ZSCAN12, ZZEF1

Gene set: GPR107 knockdown 96h HEPG2
